Organism: Homo sapiens
Source: Harmonizome dataset NIBR DRUG-seq U2OS MoA Box Gene Expression Profiles
Set type: drug perturbation
Association: gene-drug perturbation associations by differential expression of gene following drug perturbation
Measurement: gene expression by RNA-seq

Increased expression (82):
RPL35, RPLP1, RPS14, C19orf33, RPL13A, RPS21, TAGLN, NNMT, RPLP2, RPL18, RPS15, RPS29, RPS28, RPS19, RPL37, RPL36, TMSB10, RSL24D1, RPS9, RPL37A, RPS3, RPL38, COX6B1, UQCR11, RPS18,
MRPL13, RPS27, UBA52, RPS10, RPS16, C12orf57, RPS15A, ELOB, RPL27A, RPL39, RPS5, RPL27, FAU, KRT17, CISD3, RPL18A, RPS17, RPL32, VPS28, OST4, MT2A, COMMD4, RPL34, RPS11, MZT2B,
RPL30, TSTD1, RPL41, RABAC1, TMEM258, C5orf46, POLR2L, RPL19, NDUFA3, APEH, ROMO1, SF3B5, COX5B, CCT7, TXNRD2, RPL35A, RPL31, MICOS13, SNRPB, CLPP, RPS23, LAMTOR4, FIS1, YIF1B, RPL15,
RPL8, RPS12, ZNHIT1, ZNF90, RPLP0, FOXP1, TIMP1

Decreased expression (15):
DDIT4, PGK1, SCD, MCM3, MAGED1, EI24, MRGBP, MTHFD2, AARD, LDHA, LAPTM4B, ERH, FAABTP, RBMS1, SUPT20H

Set: CB-55-GX92_1uM
Dose=1uM, Lfa703, LFA-1/ICAM-1 Interaction Inhibitors targeting ITGAL, ITGB2 (Novartis, 449169)
Link: https://pubchem.ncbi.nlm.nih.gov/compound/449169
